ZBTB24
Homo sapiens, CM4AI KOLF21J CRISPRi Gene Perturbation Atlas, Harmonizome

Up-regulated genes (267):
ACADSB, ACE2, ACP7, ACSM3, AFM, AMDHD1, AMHR2, ANKRD42, AP3S1, ARGFX, ARL14EPL, ATOH8, ATP6V0A4, AVPR2, BARX1, BHLHA15, BMP6, BTD, C16orf95, C1GALT1C1L, C1QL3, C2CD5, C9orf57, CALR3, CCDC116,
CCDC170, CCDC83, CCNH, CD19, CD209, CD300A, CD38, CD5, CDH10, CELA2A, CFAP299, CHADL, CIDEC, CIMIP6, CLEC20A, CLIP4, CLRN1, CMKLR1, CNR2, CTXND1, CWF19L2, CYP26C1, CYP2C18, CYP2E1, CYTH4,
DAO, DDX43, DNAL1, DNM2, EEFSEC, ELFN2, EMP1, EPHB3, EPM2A, ERBB4, FAM133B, FAM221B, FANCA, FANCB, FAT3, FAXDC2, FKBP5, FSBP, FSIP2, GALM, GBP4, GDA, GDPD3, GFI1B, GIP,
GOLGA8K, GPAT2, GPC3, GPR107, GPR26, GPRASP2, GREB1L, GRIA2, GRK1, GRK7, GRM6, GRXCR2, H1-8, H2BC14, HHLA2, HIBCH, HIGD1C, HIGD2B, HLA-DMB, HSD3B2, IFI16, IKBKG, IPO9, IRF3, ITPKA,
ITPR2, JADE1, JAK2, KCNA7, KL, KRT86, LHX5, LIX1, LKAAEAR1, LOC124900192, LRRC24, LRRC4, LRRK2, LY6G6C, MARCHF6, MGAM2, MLYCD, MMP12, MMP3, MOV10L1, MPP4, MRLN, MS4A12, MS4A4A, MSX2,
MUC5B, MYCT1, MYOCOS, MYOM3, NACA2, NCF1, NEURL3, NHLRC4, NINL, NKPD1, NOTO, NPIPA8, NPIPA9, NPLOC4, NR2F2, NRSN1, NSG2, NSRP1, NTRK1, NUDT11, NXPH4, OIT3, OLIG3, OR10AG1, OR2B6,
OR4F17, OR56A3, OR7D2, ORAI2, ORM2, OTOF, OTOS, OXER1, OXSR1, OXT, P2RX3, PAX5, PCDHB11, PDE4A, PDZD9, PER2, PGAM2, PGC, PGPEP1, PI4K2B, PIGH, PITX3, PKP1, PLA2G4D, PLPP3,
PLVAP, POLR3GL, POU3F2, PPP1R14C, PRODH2, PRSS55, PTPN20, RAB7B, RASGRP3, RASSF10, RBBP8NL, RCAN2, RGL4, RGS4, RGS6, RHAG, RHOV, RIMS1, RNF130, RPGRIP1, RSPH10B, RSPH10B2, S100A3, SBK3, SECTM1,
SLC10A7, SLC22A9, SLC26A1, SLC27A2, SLC2A5, SLC35G5, SLC5A1, SLC60A2, SLC6A8, SLCO1C1, SLN, SLX1B, SMIM14, SMIM45, SMIM5, SMLR1, SOWAHB, SOX21, SP5, SP6, SPDYE6, SPMIP1, SRR, SSMEM1, STAP1,
STARD6, TACSTD2, TANC2, TAT, TGM4, TM4SF1, TMEM156, TMEM61, TMPRSS13, TMPRSS15, TNFSF10, TNFSF12, TOPORS, TOX3, TP63, TRAT1, TRIM73, TRIP10, TSPAN1, TXLNB, UBE2U, UBP1, UGT2B7, ULK3, UMOD,
USP50, USP53, VN1R1, WDR7, WNT11, XKR9, XRN1, YIPF3, ZC3HAV1, ZCCHC12, ZCCHC3, ZNF503, ZNF541, ZNF648, ZNF696, ZNF831, ZNF99
